CPC012 MCF7 24H-BRD-K97149069-10.0
Homo sapiens, Enrichr library LINCS L1000 Chem Pert

Set type: genes differentially expressed after treatment with a drug or compound
Resource: https://clue.io/

Up-regulated or higher (59):
ACKR1 ADGRG1 AFF1 ALG12 APOA1 ARHGAP19 ATP6V0A1 CACNA1I CARD8 CEP104 CEP76 CHD5 COL4A3 COPZ1 CPD CRTAP DICER1 DMWD DTNA DUSP6 EPB41L1 FERMT2 GRM4 HAVCR1 HUS1
IL17RB IL22RA1 INF2 ING1 INPP5B IPPK ITPR1 KCNK5 KCNQ2 KLHL27 MAP2K2 MEIS3P1 MT1G MTMR7 NBR1 NCR3 NEU2 NPY PCMT1 PGAM1 PLA2G2E PLCE1 PPFIBP2 RTN3 TANC2
TBC1D1 TDRD3 TOX XK YRDC ZNF362 ZNF492 ZWILCH ZXDC

Down-regulated or lower (34):
AMT, AMZ2, AP1M2, APOC4, APOD, ASGR2, ASH1L, ASMT, BNC2, BRCA2, CACYBP, CALCRL, CDHR1, CEP97, CRYZ, CYP3A43, DDX52, DHRS12, DIAPH2-AS1, DMTN, EIF4A1, ERLIN1, FZD7, GNAI3, HCG4B,
HEBP1, HLF, HLTF, IFT74, RAB27A, RBM15B, SKIC2, TIMM17B, TP53
